Organism: Homo sapiens
Source: Harmonizome dataset NIBR DRUG-seq U2OS MoA Box Gene Expression Profiles
Set type: drug perturbation
Association: gene-drug perturbation associations by differential expression of gene following drug perturbation
Measurement: gene expression by RNA-seq

Increased expression (20):
MYL6 COX8A RPS29 RPL18 RPS5 ATOX1 RPL35A RPS21 RPS15 RPS27 RPL36 CCT7 FES BOLA2B RPL38 RPL37A COX5B SNRPB TUFM RPS11

Gene set: BE-48-TM93_10uM
Dose=10uM, Seratrodast, Prostanoid TP Antagonists targeting TBXA2R (Novartis, 2449)
Link: https://pubchem.ncbi.nlm.nih.gov/compound/2449
